sulfametoxydiazine-6212
Homo sapiens, Harmonizome dataset CMAP Signatures of Differentially Expressed Genes for Small Molecules

Set type: small molecule perturbation
Association: gene-small molecule associations by differential expression of gene following small molecule perturbation
Measurement: gene expression by microarray

Increased expression (99):
ABLIM3, AKR1C1, ALDH4A1, ART1, ASB1, ATN1, B9D1, BCAP29, BTN2A1, CCDC28B, CCKAR, CD6, CDKN2A, CEP68, CRIP1, CSE1L, DCAF1, DNMT3A, ELK4, ELP1, ETS2, F8, FARP1, FLJ11292, FOXP3,
FSCN1, FZR1, GAS2, GCNT2, GID4, GMIP, GNL3L, GRK5, GRM8, GTPBP4, HLA-DOA, HLA-DQB1, HOXD1, HTR1F, ITPR2, KIAA0930, LAMC3, LYL1, MAP4, MBNL2, MED15, MPP2, MTA1, MTHFR, MYLK,
MYO1F, N4BP1, NBL1, NCR2, NF2, NNAT, NPHS2, NR4A1, OR7A10, PDE3B, PHF20, PLAA, PLAU, PLCB3, PPP2R2B, PRKCA, PTCRA, PTPN21, R3HCC1L, RAB11B, RAD23B, RARG, RCN3, RFTN1, RNASEH2B,
SAMD4A, SCN10A, SCN1B, SEMA4A, SH3BP2, SIPA1L3, SLC25A21, SLC25A23, SLC47A1, SNED1, SPAG8, SPRY2, SPTLC3, SYNGR1, TAOK2, TAP2, TBX10, TNFSF10, TRIM2, USB1, XYLT2, ZHX3, ZNF335, ZNF783

Decreased expression (97):
- USP18 (ubiquitin specific peptidase 18)
- PLCG2 (phospholipase C gamma 2)
- TCTN1 (tectonic family member 1)
- INF2 (inverted formin 2)
- HMG20A (high mobility group 20A)
- RNF31 (ring finger protein 31)
- BAX (BCL2 associated X, apoptosis regulator)
- DCAF10 (DDB1 and CUL4 associated factor 10)
- GAA (alpha glucosidase)
- POLI (DNA polymerase iota)
- NR1H3 (nuclear receptor subfamily 1 group H member 3)
- ATAD2B (ATPase family AAA domain containing 2B)
- GDAP1 (ganglioside induced differentiation associated protein 1)
- CHMP6 (charged multivesicular body protein 6)
- KRABD4 (KRAB domain containing 4)
- ZFTA (zinc finger translocation associated)
- CARMIL1 (capping protein regulator and myosin 1 linker 1)
- OXTR (oxytocin receptor)
- SMUG1 (single-strand-selective monofunctional uracil-DNA glycosylase 1)
- ZBTB10 (zinc finger and BTB domain containing 10)
- OSGEPL1 (O-sialoglycoprotein endopeptidase like 1)
- ANKRD36 (ankyrin repeat domain 36)
- CCDC170 (coiled-coil domain containing 170)
- TPST2 (tyrosylprotein sulfotransferase 2)
- GINS4 (GINS complex subunit 4)
- DCK (deoxycytidine kinase)
- KBTBD4 (kelch repeat and BTB domain containing 4)
- GIN1 (gypsy retrotransposon integrase 1)
- KDM5C (lysine demethylase 5C)
- GMEB1 (glucocorticoid modulatory element binding protein 1)
- USP5 (ubiquitin specific peptidase 5)
- LMNB1 (lamin B1)
- RHBDF1 (rhomboid 5 homolog 1)
- YEATS4 (YEATS domain containing 4)
- CASP3 (caspase 3)
- MCM9 (minichromosome maintenance 9 homologous recombination repair factor)
- ZNHIT2 (zinc finger HIT-type containing 2)
- GLI3 (GLI family zinc finger 3)
- KLHL2 (kelch like family member 2)
- THOP1 (thimet oligopeptidase 1)
- FZD4 (frizzled class receptor 4)
- SMYD5 (SMYD family member 5)
- AGO1 (argonaute RISC component 1)
- FHIP2B (FHF complex subunit HOOK interacting protein 2B)
- LOC202181
- DEPTOR (DEP domain containing MTOR interacting protein)
- CFD (complement factor D)
- MINDY3 (MINDY lysine 48 deubiquitinase 3)
- TRAF5 (TNF receptor associated factor 5)
- MFHAS1 (multifunctional ROCO family signaling regulator 1)
- MTMR11 (myotubularin related protein 11)
- SLC19A2 (solute carrier family 19 member 2)
- KCNN4 (potassium calcium-activated channel subfamily N member 4)
- KIFC1 (kinesin family member C1)
- SUN2 (Sad1 and UNC84 domain containing 2)
- CCNJ (cyclin J)
- ARRB2 (arrestin beta 2)
- CHST12 (carbohydrate sulfotransferase 12)
- KRT13 (keratin 13)
- FBXW12 (F-box and WD repeat domain containing 12)
- SLC46A3 (solute carrier family 46 member 3)
- SYT17 (synaptotagmin 17)
- JADE1 (jade family PHD finger 1)
- CAPG (capping actin protein, gelsolin like)
- TSPYL2 (TSPY like 2)
- NBEA (neurobeachin)
- RIBC2 (RIB43A domain with coiled-coils 2)
- MXD3 (MAX dimerization protein 3)
- IPO13 (importin 13)
- ZNF562 (zinc finger protein 562)
- POTEKP (POTE ankyrin domain family member K, pseudogene)
- MRPL19 (mitochondrial ribosomal protein L19)
- VAV1 (vav guanine nucleotide exchange factor 1)
- CLDN4 (claudin 4)
- PTPN13 (protein tyrosine phosphatase non-receptor type 13)
- UBXN8 (UBX domain protein 8)
- BCL10 (BCL10 immune signaling adaptor)
- SERTAD3 (SERTA domain containing 3)
- HIRA (histone cell cycle regulator)
- FPGS (folylpolyglutamate synthase)
- SNX15 (sorting nexin 15)
- MAP7D1 (MAP7 domain containing 1)
- SEC22A (SEC22 homolog A, vesicle trafficking protein)
- ZNF768 (zinc finger protein 768)
- STEEP1 (STING1 ER exit protein 1)
- NHLRC2 (NHL repeat containing 2)
- ZNF232 (zinc finger protein 232)
- AKR1C3 (aldo-keto reductase family 1 member C3)
- ZNF165 (zinc finger protein 165)
- SCYL2 (SCY1 like pseudokinase 2)
- KLHL21 (kelch like family member 21)
- ZNF652 (zinc finger protein 652)
- FKBP10 (FKBP prolyl isomerase 10)
- ZNF211 (zinc finger protein 211)
- ZNF83 (zinc finger protein 83)
- PLD3 (phospholipase D family member 3)
- STARD13 (StAR related lipid transfer domain containing 13)
